Organism: Homo sapiens
Source: Harmonizome dataset LINCS L1000 CMAP Signatures of Differentially Expressed Genes for Small Molecules
Set type: small molecule perturbation
Association: gene-small molecule associations by differential expression of gene following small molecule perturbation
Measurement: gene expression by L1000 assay

Increased expression (14):
CADM1, GLDC, SLC1A4, DUSP6, 1060P11.3, TRPS1, SLC11A2, EPHX1, LAPTM4B, DPP4, MDK, FKBP14, NRGN, UCP2

Decreased expression (16):
- PLA2G2A (phospholipase A2 group IIA)
- S100P (S100 calcium binding protein P)
- H2BC12 (H2B clustered histone 12)
- HPGD (15-hydroxyprostaglandin dehydrogenase)
- MEF2C (myocyte enhancer factor 2C)
- ACTA2 (actin alpha 2, smooth muscle)
- FHL1 (four and a half LIM domains 1)
- EZR (ezrin)
- TCF4 (transcription factor 4)
- COG7 (component of oligomeric golgi complex 7)
- CHPT1 (choline phosphotransferase 1)
- CD24 (CD24 molecule)
- CA2 (carbonic anhydrase 2)
- ID3 (inhibitor of DNA binding 3)
- SRSF6 (serine and arginine rich splicing factor 6)
- SOX9 (SRY-box transcription factor 9)

Set: BRD-K90382497_GW-843682X_BT20_3_h_10_um
